Organism: Homo sapiens
Source: Enrichr library LINCS L1000 Chem Pert
Set type: genes differentially expressed after treatment with a drug or compound
Resource: https://clue.io/

Up-regulated or higher (78):
ACTL7B, ADCYAP1, ADH5, ALOX5AP, AMDHD2, APOBR, APOC1, ARFIP1, ARHGAP28, ARHGAP35, ARHGEF3, ARID5B, ASGR1, ASMT, ATF7IP, ATP2B1, ATRX, BAX, BCAT1, BMP7, CA12, CALM1, CASP10, CCNA2, CD84,
CDC42, CEBPD, CELA2B, CENPM, CFH, CHCHD7, CHEK1, CLSPN, COL4A1, CYP2A7, DCTN5, DCUN1D4, DPM2, EEF1G, EPB41L2, ESS2, F11R, FADS3, FBXO11, FLNA, FLT1, FN1, FZD1, GCAT, GLP1R,
GLRX5, HCRTR2, HDAC1, HEXA, HPRT1, HRH3, HSPH1, IFNA2, LSM14A, ME2, MNAT1, NOTCH1, NPRL3, NTRK2, PIGB, PLS1, PRKAG2, RBPMS, RETREG2, REX1BD, RPP38, SEC61A2, SNTB2, SOS2, TRAPPC6A,
TUBB6, UBE2J1, ZSCAN18

Down-regulated or lower (118):
PRR5, KRT31, GPX7, COL4A3, ATP6V1D, CACFD1, FAM50A, PRPF18, BEX4, DEGS1, ARL1, L1CAM, PTPRC, FOLH1, H2AC4, CHRNA4, GUCY1A2, IL1B, REEP5, CDC42EP3, PTPN21, GAS7, CDKN2D, NPM1, WASF3,
AMD1, TGFBR2, COMMD8, PSMG1, IFRD1, LSM4, ARAP3, RPA1, AMH, ZXDB, RREB1, BCAR3, HTR3A, H2AC8, ASNS, EID1, STAT5B, FXYD7, ARMC8, GALR2, SACK1E, PLEKHH3, SMNDC1, DUSP3, ANGPTL4,
PPIA, NQO2, C7, CD164, OGFOD1, CD27, NENF, CLTC, GABRG2, NPEPL1, SPTAN1, HNRNPL, C2CD2, WSB2, AKT1, H2AC6, CEND1, ADGRE3, HTR2C, FRAT2, IRF1, APPBP2, CDC16, DCAKD, KIFBP,
TIMM17B, CES3, CIAO3, BTF3P11, KIF14, SYNRG, IKBKE, TRAM2, PLXNB2, ACTR5, CHML, INPP1, TEAD3, HAUS6, ANKRD12, HMGCS1, SNHG20, WNT7A, GK, BICD2, USP7, BOP1, NR4A2, ARFGEF2, FERMT2,
BCL6, ADSS2, REEP4, PRDM2, PSME2, KNOP1, HNRNPC, LAGE3, DKFZP434A062, GTPBP4, HGF, PIP4K2B, IL27RA, NOLC1, INPP5B, IREB2, GNL3L, CLK4

Gene list: CPC020 VCAP 24H-BRD-K02558072-10.0
